Organism: Homo sapiens
Source: Enrichr library Gene Perturbations from GEO
Set type: genes differentially expressed after knockdown, knockout, mutation or overexpression of the named gene
Resource: http://www.ncbi.nlm.nih.gov/geo/

Up-regulated or higher (243):
SRPX, MT-ND3, RPL3, RPL32, HIF1A, PTGDS, RPL28, NUPR1, FTH1P5, SPARC, CLEC3B, RPS11, ANXA5, PCOLCE, RPS18, TMEM45A, MT-ND4, RPL36, RPS2, CREG1, ARLN, NFIL3, RPL9, CD81, PSAP,
ADD3, LBH, CCN2, SERF2, RPLP0P6, AKAP12, RPL13, ZFAS1, FBN1, IGFBP4, RPS9, DDIT4, FTL, SGK1, GARS1, GASK1B, COL6A2, CRYAB, IFITM2, BEX3, ASS1, MIF, LAPTM4A, GPNMB, SNHG8,
ACTA2, ADM, GREM1, GAPDH, MAGED1, RPS29, YPEL5, CA12, RPL17, RPL22, SDC4, PAPPA, PGK1, OLFML3, EIF3E, CDKN1A, MXRA7, COL3A1, NORAD, RPL29, TENM2, RPL7, RPS6, RPL24, RPL13AP6,
RPL6, RPL12, GJA1, COL5A1, NID2, TUBA1A, GSTP1, PTGFRN, LDHA, ALDOA, FAM162A, FN1, IFITM3, NACA, DCAF6, PLOD1, RRAS, KRTAP1-5, RPS20, UGCG, PNRC1, PFN2, PPIB, ADAMTS1, LOXL4,
RPLP0, TAGLN, FST, MDK, MME, LUM, RPL34, ALDH1A1, SERPINF1, TOMM7, RPL5, MMP2, RPL10A, WNT5A, MXI1, RPS5, ITM2B, EFEMP1, CYBRD1, RPL31, SERPINH1, RPL4, EEF1G, STC2, TIMP1,
EIF3L, RPL36A, BNIP3L, SCUBE3, EEF1A1, CEBPB, GABARAP, RPL19, RPL27, MYL9, EEF1A1P9, EEF1B2, RPL7A, CTHRC1, RPL26, LOXL1, MYH10, CD248, APP, RPS27, RPS8, SELENOM, EFEMP2, LGALS3, C1orf198,
GBE1, RPL8, TGFBI, TPI1, DCN, EEF2, IGFBP6, EDIL3, RPS23, C1R, RPS4Y1, PTX3, RPL30, SEC61G, RPS19, THBS2, RPL11, IGFBP3, RTL8C, TCEAL9, MFAP5, RPS25, FTH1, KRT19, RPS7,
RAB13, IGFBP5, RPL18AP3, MARCKS, MEST, SH3BGRL, KRT34, RPS26, COL1A1, VKORC1, PFDN5, CD63, TMSB10, VGLL3, ATP6AP2, SERPINE1, DHRS3, FHL2, PLPP3, RPL13A, OSR2, TIMP2, ADGRD1, P4HB, SPOCK1,
P4HA1, RPS14P3, DDOST, PABPC3, C1S, SSR4, BNIP3, RPS4X, RPS3A, MOXD1, LAMC1, LOX, NNMT, NDRG1, FRMD6, IGFBP7, MXRA5, SULF1, CCNG1, UQCR11, CD151, ARMCX2, RPL39, OST4, RPL15,
PRDX5, PRDX4, CCDC80, ATF4, FKBP9, ASB5, TPT1, COL1A2, DPYSL2, RPS17, RPS13, RPS3, FSTL1, PLOD2, NTN4, TES, RCN1, TMSB4X

Down-regulated or lower (356):
GNB1, PSMD1, ARL6IP1, TRMT112, ACTN1, EBNA1BP2, MIR1244-3, ENO1, NEDD8, CKS1B, NUSAP1, PRR11, MMP3, HNRNPA2B1, CDCA3, CSRP2, AMD1, PNMA1, PSMD14, ERH, NME1, BIRC5, HACD2, KIF20A, KARS1,
UFD1, PRRX1, YWHAB, TUBB3, SRP9, MCM7, TMX1, CCT7, SETP4, TPX2, SMC4, DNMT1, ACTN4, NDUFS6, APOBEC3B, PCNA, PPP1CA, CLIC1, HLA-B, RAP1B, RASA1, RUVBL2, DDX39A, RAB5IF, RPL26L1,
KPNA2, BUB1B, LIMA1, MORF4, JPT1, VBP1, GSTO1, PRDX1, PSMD2, TAX1BP3, RPL7L1, CCT3, PAPSS2, TRMT5, COTL1, EXOSC9, UAP1, FOXF1, BUB3, DDX21, CCT5, COL6A3, ANLN, HMGB1, HNRNPR,
HNRNPA3, GTF3C6, UBE2S, YWHAZ, BOLA3, CBX1, WSB2, SLIRP, CAP1, TPM1, DHFR, ATP1B3, GMNN, CD44, SPAG5, MEIS2, MRPL18, TUBB6, CCNA2, DKK3, IGFBP2, HNRNPH1, CKAP2, PCBP1, XRCC5,
DKK1, CXCL12, SPDL1, RAD51AP1, DHX15, CDK2AP1, TMBIM4, ATP2B1, PCLAF, CUTA, SLC25A5, AKR1B1, CENPW, ZMPSTE24, SRSF2, H3-3B, HSPE1, FEN1, RAN, MANF, MT2A, MT-CO1, AIDA, TMEM126A, PLIN3,
EIF4A1, H2AX, TUBA1B, S100A16, MELK, RRM2, OXTR, ARPC2, NPM1, TMEM50A, PPIA, UHRF1, MRPL15, RARS1, VEGFC, MT1H, KIF18B, LMNB1, STUB1, FABP5, CDK1, NDUFAB1, PRC1, CDKN3, CAVIN3,
NUF2, CAV2, CEP55, HMGN1, SUMO2, SLBP, CACYBP, CYC1, MRPL3, NHP2, DUT, PSMC6, LMNB2, UBP1, SOCS2, KIF5B, SKA2, PLS3, PSMC3, TNFRSF12A, CMC2, DYNC1I2, HMGB2, MT1HL1, PTTG1,
ALYREF, HSPA8, SERPINB7, PLP2, SMS, ODC1, SUMO3, ALCAM, BASP1, FH, SNRPD3, ANP32B, CALM1, UBE2N, SNRPG, MACIR, SNRPB, HSPH1, ARPC1B, TOMM6, H2AZ1, ACTR3, H3P6, BIRC2, SRRM1,
ASPM, FEZ2, MRFAP1, TNFRSF11B, ATP5F1A, COL5A2, PTMA, PSMC1, CYCS, KIFBP, MT1X, PTGES3, LMNA, MTCH1, PIMREG, DYNLL1, HLA-G, NDC80, PSMA7, RACGAP1, HLA-C, FHL1, TMBIM6, PTGS2, ZNG1A,
GGCT, SET, AXL, RRM1, TYMS, KIF11, KPNB1, CDC20, TRIP13, PSMC5, DLGAP5, C12orf75, TMEM47, SRSF3, DEK, COX8A, CCT6A, TPRKB, HMGN3, UBE2C, STOM, MRPS24, RAD21, PSMA6, HNRNPK,
TK1, TOP2A, TUBB, TALDO1, SSTR1, ID1, DNAJA1, RND3, PTTG1IP, LOC100505584, CS, SURF4, PFN1, HAT1, HNRNPA1P10, GNG5, HNRNPC, PARK7, HSP90AA1, HMGN2, CXCL8, PSMA4, USP1, XRCC6, UQCRFS1,
CSE1L, HSP90AB1, LAMTOR1, MAD2L1, UQCRC1, MGLL, STRA13, HDGF, SERBP1, RAC1, H4C3, ILF2, SACK1D, IRAK1, NUDT15, SHCBP1, CCN1, CKS2, RANBP1, CORO1C, AEBP1, PRDX6, MT1E, KTN1, TUBB4B,
H2AZ2, CCT2, MRPL33, CTSC, SLC38A2, SRGN, CDC25B, HMMR, BZW1, PPP1CC, PSMB6, ATP5F1C, EIF5A, MYLK, MMP1, UBA2, ACTB, YBX1, TAGLN2, RFLNB, TUBB2A, C1QBP, YWHAQ, UBE2E3, MMADHC,
RPL22L1, PBK, GGH, PTMAP5, CCNB1, AURKA, S100A4, ATP5F1B, ID3, MSN, CENPE, ANP32E, ATP5PB, PSMB3, SPCS1, RBBP7, NQO1, TUBA1C, ACADVL, ZWINT, CFL1, DBI, HNRNPAB, ITGAE, NONO,
MTHFD1, NUCKS1, CALM2, COL11A1, EPS8, TMEM123

Gene list: KDM4C natural variation human GSE41040 sample 615
Study: GSE41040
